# MCF7 ROSCOVITINE 1ΜM 24H

Organism: Homo sapiens
Source: Enrichr library Sciplex Drug Perturbation Signatures 2025
Set type: genes differentially expressed after treatment with a drug or compound
Resource: https://jaspar.elixir.no/

Up-regulated or higher (499):
AAK1, ABHD18, ABL1, ABL2, ABR, ACBD6, ACTN1, ACTN4, ACTR2, ACVR1B, ADNP, AGAP3, AGPAT3, AGR2, AKAP11, AKAP13, ANKRD28, ANKS1A, ANXA2, ANXA7, AP1G1, APPBP2, ARFGEF2, ARHGAP12, ARHGAP26,
ARHGDIA, ARID1A, ARIH1, ARPC4-TTLL3, ASCC3, ATAD2, ATIC, ATP2B1, ATP5F1E, ATP5MF, ATP5MG, ATP6V0E1, ATP6V1G1, ATP9A, ATRX, BAZ1A, BBLN, BCAP29, BCL2, BICDL1, BOLA1, BPTF, BRD10, BRIP1, BSG,
C2CD3, CALM1, CAMK2G, CAMSAP2, CAMTA1, CAND1, CASZ1, CBFA2T3, CCDC47, CCL5, CCNI, CCNL1, CCT4, CCT7, CD24, CDC37, CDC5L, CDK19, CDON, CELF1, CEP295, CFAP97D1, CGAS, CHD8, CHEK2,
CKAP2L, CKAP5, CLIP1, CLTC, CLTCL1, CLU, CMYA5, CNPY2, COBLL1, COPA, COPE, CORO1B, COX6C, CPAP, CRABP2, CRK, CSDE1, CSE1L, CTBP2, CTCF, CUEDC1, CWF19L1, CYBA, DCAF7, DDX27,
DDX42, DDX50, DDX6, DEK, DENND1B, DEPDC1B, DGKE, DMXL1, DNPEP, DOCK4, DOCK5, DPM1, DYNC1H1, EAF1, EAPP, ECD, EEF1A2, EEIG1, EIF2AK1, EIF2AK2, EIF4EBP2, EIF4G2, EIF5, EIF6, ELL,
ENO1, ERBB4, ERC2, ESD, EVL, FAF1, FAF2, FAM174B, FAM177A1, FAR1, FBXO11, FBXO21, FGD4, FKBP4, FLII, FLNA, FNDC3B, FTH1, FUCA2, FUT8, GAK, GAPDH, GATA3, GATAD2A, GDNF,
GFPT1, GLRX3, GMEB2, GNAQ, GNAS, GPBP1L1, GPC6, GPRC5A, GPS1, GRB2, GTF2H3, H3-3B, HADHA, HIBADH, HIF1A, HLCS, HM13, HMCN1, HNRNPH1, HNRNPL, HSP90AA1, HSPA8, HSPB1, IFIT2, ILF3,
IMMT, INPP4B, INTS1, INTS2, IPO7, IRAK1, IST1, ITCH, ITGB4, ITGB5, ITPR2, JAK1, JPT1, KANK2, KAT7, KBTBD2, KDM2A, KDM4C, KDM5B, KHSRP, KIF11, KIF18B, KIF2C, KMT5B, KPNA1,
KPNB1, KRT18, KRT19, KRT8, KRT80, KTN1, KYNU, LAMA5, LAPTM4B, LARP4, LATS2, LMBR1, LOC112694756, LPGAT1, LRRFIP1, LSR, LY6E, MACC1, MACF1, MAN1A1, MAN2A1, MAP1LC3B, MAP2K2, MAP3K3, MAP7,
MAPK3, MAPK9, MARCHF7, MARCKS, MAST4, MAU2, MAVS, MBOAT1, MDN1, MED12L, MED13, MIB1, MIMS2, MIS18BP1, MKI67, MLXIP, MPP2, MRPS21, MTA3, MTDH, MTMR4, MUC1, MYH14, NAA50, NADK,
NALF1, NAV1, NCAM2, NECAB1, NEDD4L, NIBAN2, NIPBL, NOL11, NOL9, NONO, NPAS3, NPC1, NQO1, NR2F2, NT5DC1, NUCKS1, NUP153, NUP160, NUSAP1, NVL, OAZ1, OGA, ORC5, PACS2, PAFAH1B1,
PALS1, PARD3, PCDH7, PCDHB16, PCSK6, PDS5B, PFN1, PHACTR2, PHACTR4, PHPT1, PICALM, PIK3C2A, PKD1, PKM, PLEKHB2, PMS2, PNPT1, POLA2, POLG2, POLR3A, POMGNT1, POTEF, PPDPF, PPM1E, PPP2R2A,
PPP2R5E, PPP4R3A, PPP6R2, PPP6R3, PRC1, PREPL, PRKAR1A, PRKCA, PROC, PRR11, PSMA7, PSMD12, PSMD4, PSMG2, PTGES3, PTK2, PTP4A2, PTPRA, PTPRG, PUM1, PXMP2, RAB25, RAB30, RABL6, RAD23A,
RAD23B, RAD9A, RALGAPA1, RAP1A, RARS1, RARS2, RB1, RBL1, RBM14-RBM4, RBM25, RBMX, RDX, REEP3, REST, RET, REV3L, RFWD3, RFX7, RGS12, RHOBTB3, RICTOR, RIMS2, RITA1, RNASE1, RNF157,
RNF40, RPAP2, RPL11, RPL12, RPL18, RPL30, RPL35A, RPL38, RPL9, RPLP0, RPS10, RPS12, RPS2, RPS27, RPS6KB1, RRM1, RUSC2, S100A13, SAP130, SCAPER, SEC24A, SELENOI, SEM1, SEPTIN9, SERPINA2,
SESN2, SETD2, SETD5, SF3A3, SFTPA2, SFXN2, SGMS1, SH3D19, SKA2, SLC19A2, SLC25A15, SLC25A24, SLC2A13, SLC38A12, SLC6A4, SLC7A2, SMAD3, SMAP1, SMARCA4, SMARCD2, SMIM14, SMURF2, SNX2, SNX29, SOCS4,
SOS2, SPATS2, SPINT1, SRBD1, SREBF2, SRPK1, SRRM1, SRSF3, ST8SIA4, STAU1, STIL, STIP1, STK39, STMN1, STRN3, STX3, SULF2, SUPT16H, SUPT6H, SYNE2, TACC1, TAGLN2, TAX1BP1, TET3, TEX14,
TFF3, TGOLN2, THOC7, TLK1, TMED10, TMEM165, TMEM64, TMPO, TMTC2, TNFRSF12A, TNPO3, TNRC18, TOM1L1, TOMM7, TOP2A, TOP6BL, TOR1AIP1, TPI1, TRAF3, TRAPPC9, TRIM33, TRIM37, TRIP12, TRPM7, TSC2,
TSC22D1, TSC22D2, TSEN2, TTC28, TUBA1B, TUBB, TUBD1, TUT7, TXN2, TXNRD1, UACA, UBA1, UBE2D2, UBE2D3, UBE2E2, UBE2I, UBE2L3, UBE2N, UBL4A, UBTF, UGDH, USP32, USP4, UTP4, VAV2,
VAV3, VPS45, VPS72, VTA1, WDFY3, WDR62, WWC1, WWC2, XBP1, XPO1, YLPM1, YWHAE, YY1, ZBTB43, ZNF217, ZNF260, ZNF431, ZNF518A, ZNF609, ZNF75A, ZNF766, ZNF787, ZNF804B, ZNFX1

Down-regulated or lower (500):
ABCA12, ABHD2, ACSL3, ADAM10, ADCY1, ADCY9, AFG2A, AGAP1, AGK, AIG1, AK3, ALCAM, AMBRA1, AMZ1, ANKIB1, ANKRD11, ANKS1B, ANO10, ANXA4, APBB2, APOD, AREG, ARFGEF1, ARHGAP32, ARHGAP35,
ARHGEF12, ARID3A, ARID4A, ARSG, ATF7IP2, ATG10, ATG7, ATP5MC2, ATRNL1, BAZ2B, BCAS1, BCAS3, BCAS4, BMP7, BMPR2, BRD7, BRWD1, BTAF1, BTRC, CACNA1C, CACNA1D, CACNG4, CADM1, CADPS2, CALCOCO2,
CAMK1D, CAMKMT, CAPZA2, CARMIL1, CCDC170, CCND1, CCSER1, CCT6A, CD276, CD59, CD81, CD9, CDC42BPA, CELSR1, CELSR2, CEP350, CEP78, CEP95, CFAP44, CFDP1, CFLAR, CHD4, CHD6, CHD7, CLASP1,
CLIC4, CLSTN2, CLTA, CMIP, CNKSR3, CNOT1, CNOT6, COG6, COPS6, CPA6, CPSF2, CREBBP, CSAD, CSNK1A1, CSNK2A2, CST3, CSTPP1, CTNNA1, CTSD, CTTNBP2NL, CUX1, DAAM1, DAG1, DDX5, DEPTOR,
DGCR2, DHRS7B, DIP2B, DIS3L2, DLG1, DLG5, DOCK9, DPH6, DSCAM, DSPP, DST, DSTYK, DTNA, EIF3B, EIF4A3, EIF4G1, EMC10, EML5, EMP2, EPCAM, ERC1, ERCC6L2, ERGIC1, ESRP1, ETFA,
EVI5, EXOC4, EXOC6B, EZH2, FAM120B, FAM168A, FAM204A, FARS2, FBXL17, FBXW7, FCHSD2, FGF12, FGF13, FHIP1A, FIRRM, FLOT1, FMN1, FNBP1, FOXJ3, FOXP1, FREM2, FRYL, FTO, FUS, FXYD3,
FZR1, GALNT1, GALNT10, GALNT11, GALNT6, GEMIN5, GFRA1, GGA2, GINM1, GLG1, GNA14, GOLGB1, GPHN, GREB1, GRHL2, GRIK5, GRIPAP1, GSE1, GUSB, H2AZ2, HEATR1, HEATR6, HECTD1, HECTD4, HECW2,
HERC1, HIPK2, HLA-E, HMBOX1, HNRNPA1, HNRNPD, HOOK2, HS3ST3A1, HSP90B1, IBTK, ICA1, IDH2, IFI27, IFI6, IGF1R, IGFBP4, IGFBP5, IP6K1, IQCK, IQCN, ITGAV, ITPRID2, JARID2, JMJD1C, JPT2,
KAT6A, KAZN, KDM4B, KIAA0319L, KIAA1958, KIF13B, KLHL22, LARGE1, LDHA, LDLR, LDLRAD4, LGALS3BP, LLGL2, LNPEP, LRBA, LRP10, LRP1B, LTBP1, LYPD6B, MACROD2, MAGED2, MALRD1, MAP4, MAP4K3, MAP4K5,
MARF1, MB21D2, MBNL1, MBNL3, MBTPS1, MED13L, MEF2A, MEIS2, METTL15, METTL2A, MGMT, MGP, MLLT10, MLLT3, MLPH, MMP16, MON2, MORC3, MPHOSPH8, MPST, MRPL37, MRTFB, MSH2, MTCL2, MTMR3,
MUC16, MYO10, MYO1E, MYO9A, MZT2A, N4BP2L2, NAALADL2, NACA, NAP1L1, NCAPD2, NCKAP5, NCOA2, NCOA3, NCOA6, NCOR1, NDUFAB1, NEMF, NEO1, NF1, NFE2L2, NHS, NHSL1, NKAIN1, NMD3, NOS1AP,
NPDC1, NR4A1, NRIP1, NSMCE2, NUBP2, NUP98, NXNL2, OPA3, OSTC, PABPC1, PAN3, PARD6B, PARK7, PBX3, PCBP3, PCCA, PCED1B, PCMTD2, PDXK, PELP1, PER2, PHF21A, PIK3CB, PIK3R1, PIP4K2A,
PKP4, PLCB1, PLXDC2, PNN, POC1B, PPIB, PPIP5K2, PPM1G, PPM1H, PREX1, PRKAR1B, PRKAR2A, PRKCE, PRKCI, PRKCSH, PRKG1, PRLR, PSMC5, PSMD14, PSMD5, PTMA, PTPN11, PTPN14, PTPRK, QKI,
QTMAN, R3HDM2, RAB3GAP1, RABEP1, RABGAP1, RABGEF1, RACK1, RAD51B, RAI1, RALGAPA2, RANBP17, RANGAP1, RAP1B, RASSF8, RBM47, REEP5, REXO2, RIC8A, RMND1, RMND5B, RNF13, RNFT1, ROCK1, RPL10A, RPL13A,
RPL32, RPL36A, RPL37A, RPRD1A, RPS25, RPS29, RPS5, RPS6KA5, RPS8, RPS9, RTN3, RTN4, RTN4RL1, RYK, SAFB, SASH1, SCAF11, SCAI, SCD, SCUBE2, SDK1, SEC24B, SEC63, SEMA3C, SEMA4B,
SENP6, SEPTIN7, SERBP1, SERINC5, SERPINA3, SF3B1, SH3BP5, SH3RF1, SHISA9, SHROOM3, SHTN1, SIK3, SIL1, SIPA1L1, SLC24A3, SLC27A4, SLC2A10, SLC35E1, SLC35F5, SLC38A1, SLC38A2, SLC39A11, SLC39A6, SLC4A7, SLTM,
SMARCA2, SMARCAD1, SMARCC1, SMCHD1, SMG6, SMG7, SNX27, SNX4, SORT1, SOS1, SPCS3, SPNS1, SPTAN1, SPTLC2, SPTSSB, SQLE, SRGAP1, SRP68, SRPK2, ST8SIA6, STAT3, STK24, SUMF1, SUMF2, SYTL2,
TAF15, TANC2, TANK, TAOK3, TASOR2, TBC1D31, TBC1D32, TBC1D5, TBCD, TBL1X, TET2, TFF1, THBS1, THEM6, THOC2, THRB, THSD4, TIAL1, TJP2, TM7SF3, TMED8, TMEM150C, TMEM164, TMEM178B, TMEM181,
TMEM183A, TMEM205, TMEM87B, TPM4, TRAP1, TRPM4, TSPAN31, TTC6, TUG1, TXNIP, UBAP2L, UBE2H, UBR1, UBR3, UCK2, UPF2, URI1, USP33, USP37, USP48, UTRN, VAPA, VCP, VIRMA, VKORC1L1,
VPS13A, VPS13B, WBP1L, WDPCP, WDR27, WDR5, WEE1, WWOX, XPR1, XYLT1, ZCCHC7, ZFHX3, ZFR, ZHX2, ZMYM2, ZMYM5, ZMYND11, ZNF124, ZNF254, ZNF280D, ZNF75D, ZNF821, ZNRF1, ZNRF3, ZSWIM5
